TBC1D23
Homo sapiens, CM4AI KOLF21J CRISPRi Gene Perturbation Atlas, Harmonizome

Up-regulated genes (239):
ITGA2, SLC39A2, FSTL5, GPATCH2L, COPZ1, DMRTB1, TMEM132B, TAS2R19, ROM1, SEPTIN14, UTP14A, CDC7, ATP2B4, RPS6KA3, POTEA, GSC2, UGDH, OR14A16, DSG3, TDRD12, CATSPER3, SHCBP1L, CEACAM20, CGA, IREB2,
OVCH1, MS4A7, GOLGA6L9, FNDC4, OR56B1, CSNK2A3, DMGDH, SLC22A7, NPIPA9, ANKRD30B, TULP4, TBX1, CD48, CGREF1, TLN2, ABCA8, HELT, PGBD2, UMOD, ZDHHC15, C1QTNF9, ACSL5, IP6K3, EBLN2, MFSD11,
NEURL3, LYPD5, SLX1A, WNT10B, KLK3, ASCL5, NBPF8, PCDHA8, CD34, CATIP, COLEC10, YIPF7, ABCD2, NAA60, TTR, ATPAF1, HSD17B12, CDHR3, H1-8, MLN, KHDC1L, NRG4, PSORS1C1, OSTN, HAPLN2,
TMEM167B, LHFPL3, PNLIPRP2, IL31RA, FZD9, PTCRA, NPAS4, CHST5, ARFRP1, VTN, CTSO, BMP2, GNAQ, SPX, TRIM17, OC90, ZEB2, COX7B2, GPR21, ZNF35, CCDC17, NET1, TRPV6, MOBP, UNG,
INMT, CORIN, RAD51AP2, IL40, ZCCHC12, EDN3, ABCG5, PAGE1, HRG, CGB2, CATSPERD, SRPX2, UBE2U, TBX20, ELAVL4, C10orf67, ADAM7, HSD11B1, TCF21, DUOX2, HMX3, ITGA8, AGR2, OLIG1, LCN10,
ZNF813, LGALS12, KLHL33, CCDC154, CYP2A6, TBX10, EIF1, DMTN, TPSB2, NTMT1, LY96, RABGEF1, CPB1, FAM91A1, H4C14, NTSR2, MUC22, CCSER2, PRADC1, DOCK4, CACNA2D4, S100G, GMCL2, ZBTB7B, DNAI7,
JOSD1, FRMD6, CDX2, SLC8B1, PSMA8, TMIGD2, SFTA2, KCNN4, CASP5, AGXT2, MUC6, CLBA1, CAMK1G, LTK, GAL3ST2, RDH8, CD93, DCAF7, ZC3H11B, FNDC8, HLF, GIMAP8, HORMAD2, KCNE2, LRRC37A3,
C9, LEP, OR56B2, CCDC77, LOXL4, THBD, CRYBB3, DLX5, BMI1, CCDC27, PRG2, CSF1R, MPL, CPSF4L, FSTL1, CHRDL2, TBC1D2B, RIIAD1, IRX4, GPR61, HIC1, SORT1, ZNF384, VWA7, IFI27,
LGSN, CIT, MYO16, WAS, PRDM16, FBXO47, GOLGA6B, LORICRIN, AOC1, CHIT1, TM4SF20, TSSK4, RNF5, FPR1, CMTM1, FMOD, GBA3, HDC, DNAAF19, SLC6A4, NUP210, RLBP1, TSPO2, TRIM50, SLC41A3,
FBXO36, FBLN2, APOA2, NEUROD1, LTA4H, NPAP1, SEMA3E, LOC124906892, TNFSF9, TTC36, SERGEF, SLC5A8, IL36R, IGSF1
